Gene set: CPD002 PC3 24H-sertindole-10.0
Species: Homo sapiens
Database: Enrichr library LINCS L1000 Chem Pert
Set type: genes differentially expressed after treatment with a drug or compound
Resource: https://clue.io/

Up-regulated or higher (70):
- CEP76 (centrosomal protein 76)
- CASC3 (CASC3 exon junction complex subunit)
- MARS1 (methionyl-tRNA synthetase 1)
- ANP32A (acidic nuclear phosphoprotein 32 family member A)
- CBFA2T2 (CBFA2/RUNX1 partner transcriptional co-repressor 2)
- AAGAB (alpha and gamma adaptin binding protein)
- KIF2C (kinesin family member 2C)
- HCCS (holocytochrome c synthase)
- CLEC4A (C-type lectin domain family 4 member A)
- PRPSAP2 (phosphoribosyl pyrophosphate synthetase associated protein 2)
- ETV2 (ETS variant transcription factor 2)
- KBTBD11 (kelch repeat and BTB domain containing 11)
- TBXA2R (thromboxane A2 receptor)
- APEH (acylaminoacyl-peptide hydrolase)
- NR1I2 (nuclear receptor subfamily 1 group I member 2)
- LMO4 (LIM domain only 4)
- ABHD6 (abhydrolase domain containing 6, acylglycerol lipase)
- ASMTL (acetylserotonin O-methyltransferase like)
- CCL2 (C-C motif chemokine ligand 2)
- CLIP1 (CAP-Gly domain containing linker protein 1)
- IGHM (immunoglobulin heavy constant mu)
- PLCE1 (phospholipase C epsilon 1)
- SPICE1 (spindle and centriole associated protein 1)
- SRCAP (Snf2 related CREBBP activator protein)
- CDC14A (cell division cycle 14A)
- CD4 (CD4 molecule)
- XK (X-linked Kx blood group antigen, Kell and VPS13A binding protein)
- INTS9 (integrator complex subunit 9)
- KCTD14 (potassium channel tetramerization domain containing 14)
- PAX4 (paired box 4)
- LSM14A (LSM14A mRNA processing body assembly factor)
- PPIC (peptidylprolyl isomerase C)
- ADH5 (alcohol dehydrogenase 5 (class III), chi polypeptide)
- ARID4B (AT-rich interaction domain 4B)
- REEP4 (receptor accessory protein 4)
- ALOX5AP (arachidonate 5-lipoxygenase activating protein)
- SIGLEC8 (sialic acid binding Ig like lectin 8)
- SDHD (succinate dehydrogenase complex subunit D)
- C2CD5 (C2 calcium dependent domain containing 5)
- AKR1A1 (aldo-keto reductase family 1 member A1)
- INF2 (inverted formin 2)
- RPA1 (replication protein A1)
- BTN2A1 (butyrophilin subfamily 2 member A1)
- CPD (carboxypeptidase D)
- CRY2 (cryptochrome circadian regulator 2)
- ING1 (inhibitor of growth family member 1)
- ATF1 (activating transcription factor 1)
- AKIRIN2-AS1
- CDC25B (cell division cycle 25B)
- ZWILCH (zwilch kinetochore protein)
- CEP164 (centrosomal protein 164)
- PIN1P1 (peptidylprolyl cis/trans isomerase, NIMA-interacting 1 pseudogene 1)
- CHRDL1 (chordin like 1)
- COPS8 (COP9 signalosome subunit 8)
- PPP1R17 (protein phosphatase 1 regulatory subunit 17)
- JUN (Jun proto-oncogene, AP-1 transcription factor subunit)
- TCP11L1 (t-complex 11 like 1)
- FBXW10B (F-box and WD repeat domain containing 10B)
- CDH3 (cadherin 3)
- MLEC (malectin)
- RSU1 (Ras suppressor protein 1)
- EXT1 (exostosin glycosyltransferase 1)
- DSG2 (desmoglein 2)
- FDFT1 (farnesyl-diphosphate farnesyltransferase 1)
- CA4 (carbonic anhydrase 4)
- NPEPL1 (aminopeptidase like 1)
- NAXD (NAD(P)HX dehydratase)
- MVB12B (multivesicular body subunit 12B)
- ZWINT (ZW10 interacting kinetochore protein)
- AP1S1 (adaptor related protein complex 1 subunit sigma 1)

Down-regulated or lower (28):
- ABR (ABR activator of RhoGEF and GTPase)
- ADGRB3 (adhesion G protein-coupled receptor B3)
- AMPH (amphiphysin)
- ASAP3 (ArfGAP with SH3 domain, ankyrin repeat and PH domain 3)
- ATP2B2 (ATPase plasma membrane Ca2+ transporting 2)
- AURKA (aurora kinase A)
- CACNB1 (calcium voltage-gated channel auxiliary subunit beta 1)
- CD84 (CD84 molecule)
- DHX29 (DExH-box helicase 29)
- DICER1 (dicer 1, ribonuclease III)
- DNAH17 (dynein axonemal heavy chain 17)
- EED (embryonic ectoderm development)
- ESR1 (estrogen receptor 1)
- GRM2 (glutamate metabotropic receptor 2)
- HADHA (hydroxyacyl-CoA dehydrogenase trifunctional multienzyme complex subunit alpha)
- HMGCS1 (3-hydroxy-3-methylglutaryl-CoA synthase 1)
- IKBKB (inhibitor of nuclear factor kappa B kinase subunit beta)
- IL17RC (interleukin 17 receptor C)
- KYAT3 (kynurenine aminotransferase 3)
- LINC00652 (long independently transcribed non-coding RNA 652)
- NOP14-AS1 (NOP14 antisense RNA 1)
- PIN1 (peptidylprolyl cis/trans isomerase, NIMA-interacting 1)
- PRKACA (protein kinase cAMP-activated catalytic subunit alpha)
- PSMC6 (proteasome 26S subunit, ATPase 6)
- SCRN1 (secernin 1)
- TADA3 (transcriptional adaptor 3)
- WDR83OS (WD repeat domain 83 opposite strand)
- ZMIZ1 (zinc finger MIZ-type containing 1)
